# CPC006 HCC15 6H-valdecoxib-177.6

Organism: Homo sapiens
Source: Enrichr library LINCS L1000 Chem Pert
Set type: genes differentially expressed after treatment with a drug or compound
Resource: https://clue.io/

Up-regulated or higher (90):
ABI2 ADCY2 ADH5 ANKRD12 ASAP2 ASRGL1 ATXN10 BAZ2B BBIP1 BEX4 BNC2 BTG1 C2CD5 C5 CACNB2 CBLL1 CCL25 CD81 CDH3 CEP76 CGREF1 CLCNKB CLIP1 CMAS CPD
CPNE6 DBH DNMT1 EP300 EPHA3 FAM149B1 FBXO9 FERMT2 FZD9 GJB3 GRID2 GYS1 HUNK IL27RA ITFG2 KAT8 KAZN MNAT1 MVB12B NPHP4 NPRL3 NQO2 NR3C1 NUDT7 PATJ
PLP1 PLS3 PLSCR2 PLSCR4 PLVAP PLXDC1 PLXNA1 PLXNB1 PODXL POLR2J POLR3F PPIC PROS1 PRPSAP2 RFX1 RIMS2 SERPINB13 SERPINB3 SFRP1 SLC22A1 SLC22A5 SLC27A3 SLC29A1 SLC30A10 SLC3A2
SLC5A6 SNAPC3 SOD2 SOX11 SPN SPPL2B SQLE SRC SRGN SRPK3 SSTR3 SYK TRIM13 UBR7 ZNF83

Down-regulated or lower (25):
- AADAC (arylacetamide deacetylase)
- ACTL8 (actin like 8)
- ADRB3 (adrenoceptor beta 3)
- AFM (afamin)
- APLNR (apelin receptor)
- ARTN (artemin)
- ATP6V0E1 (ATPase H+ transporting V0 subunit e1)
- ATP9B (ATPase phospholipid transporting 9B)
- ATXN7L1 (ataxin 7 like 1)
- CCND3 (cyclin D3)
- CDC14A (cell division cycle 14A)
- CPNE6 (copine 6)
- CUL4B (cullin 4B)
- DNAJC6 (DnaJ heat shock protein family (Hsp40) member C6)
- FKBP4 (FKBP prolyl isomerase 4)
- GPAA1 (glycosylphosphatidylinositol anchor attachment 1)
- HCN2 (hyperpolarization activated cyclic nucleotide gated potassium and sodium channel 2)
- HSPH1 (heat shock protein family H (Hsp110) member 1)
- IKBKE (inhibitor of nuclear factor kappa B kinase subunit epsilon)
- LMX1B (LIM homeobox transcription factor 1 beta)
- MELK (maternal embryonic leucine zipper kinase)
- NRF1 (nuclear respiratory factor 1)
- PFKL (phosphofructokinase, liver type)
- PSME2 (proteasome activator subunit 2)
- SGF29 (SAGA complex associated factor 29)
